Organism: Mus musculus
Source: Enrichr library SysMyo Muscle Gene Sets
Set type: genes differentially expressed in disease samples or models against controls
Resource: http://sys-myo.rhcloud.com/

Down-regulated or lower (99):
Acta1, Adamts1, Adprhl1, Ahsa2, Ankrd1, Aqp1, Asb5, Atf3, Atp5f1e, Cacybp, Ccn2, Cebpb, Cebpd, Chordc1, Cish, Ddit4, Depp1, Dnaja1, Dnajb1, Dnajb4, Dnajb9, Dusp1, Eci1, Ell2, Errfi1,
Fam107a, Fkbp5, Frmd5, Fyn, Glul, Gm11716, Herpud1, Hint3, Hsp25-ps1, Hsp90b1, Hspa1a, Hspa1b, Hspa5, Hsph1, Id1, Bri3, Ivns1abp, Jun, Kcna5, Kcnip2, Dld, Lrrc2, Lsm3, Manf, Gck,
Mcf2l, Myh7, Myom2, Myoz2, Ndrg4, Ndufa5, Nfkbia, Noct, Nppb, Nr4a1, Nrap, Otud1, P4ha1, Per1, Phlda1, Picalm, Rbp7, Popdc3, Ptgds, Rhobtb1, Rilpl1, Rmdn1, Zfp36, RP23-281H4.12, Rsrp1,
Selenos, Sem1, Serpinb6b, Serpine1, Sgk1, Shld1, Siah2, Slc25a33, Slc38a2, Stip1, Tcea3, Tcim, Tent5a, Tgm2, Thbs1, Timp4, Tnfrsf12a, Tsc22d3, Tubb2a, Wdfy1, Xbp1, Yipf7, Zbtb16, Zfp30

Gene set: MGS818 Murine age20wk heart failing apoE deficient cystamine 1mo v control GSE25768
Study: GSE25768
